CPC013 HA1E 6H-hy-50940-10.0
Homo sapiens, Enrichr library LINCS L1000 Chem Pert

Set type: genes differentially expressed after treatment with a drug or compound
Resource: https://clue.io/

Up-regulated or higher (95):
ADCY9, AFF1, AGER, APOA1, ASS1, ATP6V0A1, ATP6V0A2, ATP6V1F, ATXN2L, BCKDHB, BCL6, BMAL1, CAMK2B, CAPN5, CASQ2, CCND2, CHL1, CHN1, CIZ1, CLTA, COPZ1, CR2, CYP1A2, DGUOK, DLEC1,
DYNC1LI2, EID1, ETF1, FGFR3, FKBP1A, GABRP, GAS1, GNG5, GNRHR, HNRNPA3, HTR5A, HUNK, IER3IP1, IFT81, IGFALS, ITGA2B, JUN, KAZN, KCND3, KRT4, L1CAM, LHCGR, LYST, MAP2K2, MAPRE3,
MEIS3P1, MSX1, MT1G, MTMR7, NBR1, NCR3, NOS2, NPAS2, NPHS1, NPTN, NR0B1, NR0B2, NR4A3, NRP1, OR10J1, PBX1, PDE4DIP, PHC1, PMEPA1, PPFIA1, PPFIBP2, PPIA, PRAMEF11, PRR16, PTMA,
PTPRC, QPCT, RAMP2, RPA1, SYNRG, TAF1D, TCF12, TCP11L1, TG, TGFB2, UTP14A, WFDC8, WNT7A, WSB2, XK, YIPF1, ZBTB24, ZKSCAN4, ZNF512B, ZNHIT6

Down-regulated or lower (137):
ABCA5, ABCA6, ABCD2, ABCF1, ABLIM1, ACTB, ADAMTS2, ADCY10, AICDA, AMDHD2, ANGPTL2, ANXA11, AP3S2, APEH, ARHGAP25, ARHGAP28, ARHGAP35, ARID5B, ARIH2, ARL4D, ARSD, ARSL, ASAH1, ASB1, ASMT,
ATXN7L1, BABAM2, BIN3-IT1, BLK, BNIP3L, C6orf62, CALM1, CASP3, CCDC25, CCDC30, CCN2, CCND3, CD84, CDC25B, CDC42BPA, CEACAM5, CEP83, CHI3L1, CHIC2, CLP1, COL9A2, CPN1, CREBBP, CSH1, CSTF1,
CTRL, CUL4B, CYLD, CYP3A5, DAXX, DDX3X, DEGS1, DEPDC1, DEPDC5, DNAI2, DNAJA3, DYNC2LI1, DYNLL1, EDA, EDNRB, EED, EIF2B4, ELAC1, ELF5, EML3, EML4, EXOC3, FBXL12, FBXL6, FDFT1,
FKBP4, FN1, FTCD, GAREM1, GATA3, GFER, GJB1, GNG11, GNPDA1, GOLPH3L, HEMK1, HFE, HIKESHI, HLA-C, HROB, HSD17B11, HSPH1, HTATSF1, ICAM1, IGSF9B, IKBKE, ISL1, ITGB3BP, JADE2, JMJD6,
KAT6A, KIF14, KLF9, KLHL21, LYRM1, MAPKAPK2, MELK, METRN, MNAT1, NNT, NOSIP, NPR1, NUS1P3, PHGDH, PLSCR3, PSMD2, PSMD9, PTK2B, RAB3GAP1, RECK, RHOV, RPN1, SFN, SH3BP5, SKIC2,
SMIM8, SORBS3, SQOR, STAT5B, TBC1D9B, TCERG1, TIMP2, TSR3, TWF2, USP14, YJU2, ZNF586
